Organism: Homo sapiens
Source: Enrichr library LINCS L1000 Chem Pert
Set type: genes differentially expressed after treatment with a drug or compound
Resource: https://clue.io/

Up-regulated or higher (30):
BNC2, CLN3, LYRM1, DENR, HAVCR1, ALOX5AP, CYP51A1, PTK2B, CEP97, EPOR, CCR3, DAXX, IGHM, TP53, NTRK2, MIA2, CANT1, LSM14A, NRF1, WASHC3, PAX8, SYNGR3, C1orf56, DTNA, IDUA,
NPRL3, CAPRIN1, BMP3, STK10, EN2

Down-regulated or lower (27):
ADM AKR1C1 ALDH4A1 APOC4 APOD ASGR2 ASH1L ATRX BRCA2 CNOT4 CUL9 DOCK9 FXYD7 GAPDH GZMK HS6ST1 HSPA1A INTS3 KCNJ12 KRT31 LHCGR NUP133 RAB27A RRP12 SMNDC1
SPTAN1 STK38

Gene list: CPC010 VCAP 24H-BRD-K06765193-10.0
